Organism: Homo sapiens
Source: Enrichr library LINCS L1000 Chem Pert
Set type: genes differentially expressed after treatment with a drug or compound
Resource: https://clue.io/

Up-regulated or higher (83):
- ABCF2 (ATP binding cassette subfamily F member 2)
- ACAA2 (acetyl-CoA acyltransferase 2)
- ACTG1 (actin gamma 1)
- ADGRL4 (adhesion G protein-coupled receptor L4)
- ANKRA2 (ankyrin repeat family A member 2)
- AP1M2 (adaptor related protein complex 1 subunit mu 2)
- APMAP (adipocyte plasma membrane associated protein)
- APOE (apolipoprotein E)
- ARHGEF3 (Rho guanine nucleotide exchange factor 3)
- ASIC2 (acid sensing ion channel subunit 2)
- ASXL2 (ASXL transcriptional regulator 2)
- ATG9A (autophagy related 9A)
- ATOX1 (antioxidant 1 copper chaperone)
- ATP2B1 (ATPase plasma membrane Ca2+ transporting 1)
- ATP2B3 (ATPase plasma membrane Ca2+ transporting 3)
- ATRAID (all-trans retinoic acid induced differentiation factor)
- ATXN2L (ataxin 2 like)
- AZGP1P1 (AZGP1 pseudogene 1)
- B4GALT7 (beta-1,4-galactosyltransferase 7)
- BAHCC1 (BAH domain and coiled-coil containing 1)
- CACNG5 (calcium voltage-gated channel auxiliary subunit gamma 5)
- CALU (calumenin)
- CAPZA2 (capping actin protein of muscle Z-line subunit alpha 2)
- CCDC106 (coiled-coil domain containing 106)
- CCND2 (cyclin D2)
- CFLAR (CASP8 and FADD like apoptosis regulator)
- CHD8 (chromodomain helicase DNA binding protein 8)
- CLN8 (CLN8 transmembrane ER and ERGIC protein)
- CLU (clusterin)
- CMKLR1 (chemerin chemokine-like receptor 1)
- COCH (cochlin)
- COPZ1 (coat protein complex I subunit zeta 1)
- COX7C (cytochrome c oxidase subunit 7C)
- CTBP2 (C-terminal binding protein 2)
- DDX28 (DEAD-box helicase 28)
- DKK3 (dickkopf Wnt signaling pathway inhibitor 3)
- DNASE1L1 (deoxyribonuclease 1 like 1)
- EBAG9 (estrogen receptor binding site associated antigen 9)
- EDEM3 (ER degradation enhancing alpha-mannosidase like protein 3)
- ENPP1 (ectonucleotide pyrophosphatase/phosphodiesterase 1)
- EPHA3 (EPH receptor A3)
- FAM149B1 (family with sequence similarity 149 member B1)
- FGF5 (fibroblast growth factor 5)
- FOXC2 (forkhead box C2)
- FRMPD1 (FERM and PDZ domain containing 1)
- GPX2 (glutathione peroxidase 2)
- GTPBP8 (GTP binding protein 8)
- HEBP1 (heme binding protein 1)
- HLA-DRA (major histocompatibility complex, class II, DR alpha)
- HLF (HLF transcription factor, PAR bZIP family member)
- HLTF (helicase like transcription factor)
- HOMER2 (homer scaffold protein 2)
- HUS1 (HUS1 checkpoint clamp component)
- IKBKB (inhibitor of nuclear factor kappa B kinase subunit beta)
- IMPG1 (interphotoreceptor matrix proteoglycan 1)
- ITCH (itchy E3 ubiquitin protein ligase)
- ITPR1 (inositol 1,4,5-trisphosphate receptor type 1)
- JPT2 (Jupiter microtubule associated homolog 2)
- KIF17 (kinesin family member 17)
- KYAT3 (kynurenine aminotransferase 3)
- LOC81691
- MIA2 (MIA SH3 domain ER export factor 2)
- NOX4 (NADPH oxidase 4)
- NOX5 (NADPH oxidase 5)
- NPR1 (natriuretic peptide receptor 1)
- NRG1 (neuregulin 1)
- NSUN6 (NOP2/Sun RNA methyltransferase 6)
- NUDT21 (nudix hydrolase 21)
- OGT (O-linked N-acetylglucosamine (GlcNAc) transferase)
- PIGF (phosphatidylinositol glycan anchor biosynthesis class F)
- PLEKHH3 (pleckstrin homology, MyTH4 and FERM domain containing H3)
- POU3F2 (POU class 3 homeobox 2)
- PPIL2 (peptidylprolyl isomerase like 2)
- PRKG1 (protein kinase cGMP-dependent 1)
- PTPN21 (protein tyrosine phosphatase non-receptor type 21)
- RBMX (RNA binding motif protein X-linked)
- SH3BP5 (SH3 domain binding protein 5)
- SPDL1 (spindle apparatus coiled-coil protein 1)
- TCERG1 (transcription elongation regulator 1)
- TMEM230 (transmembrane protein 230)
- TSC22D3 (TSC22 domain family member 3)
- TSPAN3 (tetraspanin 3)
- XYLB (xylulokinase)

Down-regulated or lower (54):
- C19orf53 (chromosome 19 open reading frame 53)
- CRY2 (cryptochrome circadian regulator 2)
- AGPAT2 (1-acylglycerol-3-phosphate O-acyltransferase 2)
- ATXN7L1 (ataxin 7 like 1)
- HAUS6 (HAUS augmin like complex subunit 6)
- NPRL2 (NPR2 like, GATOR1 complex subunit)
- CYP1A1 (cytochrome P450 family 1 subfamily A member 1)
- AP3S2 (adaptor related protein complex 3 subunit sigma 2)
- HOXB6 (homeobox B6)
- KAZN (kazrin, periplakin interacting protein)
- RECK (reversion inducing cysteine rich protein with kazal motifs)
- PROS1 (protein S)
- PLCB3 (phospholipase C beta 3)
- HESX1 (HESX homeobox 1)
- DNAJB1 (DnaJ heat shock protein family (Hsp40) member B1)
- GPATCH8 (G-patch domain containing 8)
- CD7 (CD7 molecule)
- NR0B1 (nuclear receptor subfamily 0 group B member 1)
- SGF29 (SAGA complex associated factor 29)
- TP53BP1 (tumor protein p53 binding protein 1)
- GTPBP4 (GTP binding protein 4)
- APOC1 (apolipoprotein C1)
- MBNL1 (muscleblind like splicing regulator 1)
- ATP6V0A2 (ATPase H+ transporting V0 subunit a2)
- GRB14 (growth factor receptor bound protein 14)
- ILRUN (inflammation and lipid regulator with UBA-like and NBR1-like domains)
- EHD1 (EH domain containing 1)
- CTRB2 (chymotrypsinogen B2)
- CNTNAP1 (contactin associated protein 1)
- NUS1P3 (NUS1 pseudogene 3)
- SOX11 (SRY-box transcription factor 11)
- MELK (maternal embryonic leucine zipper kinase)
- HRH3 (histamine receptor H3)
- MAPKAPK2 (MAPK activated protein kinase 2)
- ABHD5 (abhydrolase domain containing 5, lysophosphatidic acid acyltransferase)
- CD163 (CD163 molecule)
- HMOX2 (heme oxygenase 2)
- CALY (calcyon neuron specific vesicular protein)
- GUF1 (GTP binding elongation factor GUF1)
- ASPN (asporin)
- TGFBR2 (transforming growth factor beta receptor 2)
- FMO2 (flavin containing dimethylaniline monoxygenase 2)
- DENR (density regulated re-initiation and release factor)
- IFNA2 (interferon alpha 2)
- AICDA (activation induced cytidine deaminase)
- PTPRF (protein tyrosine phosphatase receptor type F)
- CHIC2 (cysteine rich hydrophobic domain 2)
- PTK2B (protein tyrosine kinase 2 beta)
- DAXX (death domain associated protein)
- MISP (mitotic spindle positioning)
- AKR1C1 (aldo-keto reductase family 1 member C1)
- ADAMTS7 (ADAM metallopeptidase with thrombospondin type 1 motif 7)
- APEH (acylaminoacyl-peptide hydrolase)
- VAT1 (vesicle amine transport 1)

Set: CPC015 HT29 6H-podofilox-10.0
